# GCC2

Organism: Homo sapiens
Source: Harmonizome dataset CM4AI KOLF21J CRISPRi Gene Perturbation Atlas
Set type: gene perturbation
Association: gene-gene perturbation associations by differential expression of gene A following perturbation of gene B
Measurement: gene expression by RNA-seq

GRIP and coiled-coil domain containing 2. The protein encoded by this gene is a peripheral membrane protein localized to the trans-Golgi network. It is sensitive to brefeldin A. This encoded protein contains a GRIP domain which is thought to be used in targeting. Alternative splicing results in multiple transcript variants. [provided by RefSeq, Jul 2009] (NCBI Entrez Gene Database, 9648)

Increased expression (356):
PLA2G6, RPS12, HIGD1B, SDR42E1, UCHL1, F13A1, MTM1, RPL18, SYPL2, LYG1, VAMP5, EPHA5, GPAT3, SHISA6, NEIL1, ELL3, XK, WDR24, PSTPIP1, CYP2C8, CYTIP, APOBEC3B, IGSF22, CA9, LEFTY1,
SLC36A2, EHBP1L1, ANKDD1B, LOC124902436, CNGA4, SPARCL1, DACH1, CD164L2, IRAG1, OLIG1, FSCN3, INPP5E, LRATD1, TOMM40L, GHITM, BCL7C, TRIM62, ZFC3H1, KCTD10, ZW10, CHST12, GPRC5C, MRPL49, DDT, COMMD1,
ZFP57, SPINK4, NCMAP, FOXA2, CYP2A13, PTX3, ARHGDIG, RNF157, OVGP1, KLHL34, UPK3B, ENPP2, CD96, PDE6G, PDE6C, SLC6A2, SLC6A3, ADAMTS4, GPR162, SERPINA11, LRRTM1, SCAND1, ARHGDIB, FOXA1, FBXO2,
ALYREF, RFPL3, SUSD2, NFKBIL1, RGL4, PTGER4, MGARP, LCN10, MOGAT3, CD68, FOXL2NB, CRIP1, YY2, NPIPA8, FLI1, SIRT2, KDM6B, MITF, GPR151, DPEP1, OSGIN1, SLC4A9, ZNF816, IL5RA, MCM7,
VSTM2L, NME2, TICAM1, SULT1A2, SPOCD1, CIITA, NAGS, GNRHR, SPMIP10, FAM185A, MYH2, RIPK4, PRRC2C, ROPN1B, YIPF7, BGN, H3-5, FFAR1, ELOVL2, TMEM190, RPS3, NEURL1, DECR1, LMNTD2, CSGALNACT1,
PLCZ1, CNIH3, CFAP65, CCN3, H3C4, AKAIN1, C1orf202, AGA-DT, LOC107985101, TMEM278, SPMIP6, SPMIP9, UBE2L5, TEX13C, H2AZ1, TRMO, FCSK, SEPTIN9, TMEM276, SPACA9, MIMS2, ODAD4, RAB34, AP1G2, ERI3,
ACTA1, GOLGA6L9, FAM178B, OR2AT4, SUMO1, RPL13, RNF212B, ZSWIM1, TNFRSF19, ATP13A4, TM6SF1, PCDHA9, DDX60L, PRB2, IFIT1, COX6B2, NXPE2, PLEKHA7, MYH15, ACE2, CCDC42, CDKL4, FAM107A, PRDM6, ABHD14B,
BHLHE41, ZNF449, ZNF688, GPR82, SLC9A2, C1QTNF2, ARMS2, EXOC3L1, ATP2B3, RGS22, PPM1B, ARPC3, TBX22, LRRC63, NPIPB15, SCRN3, TMEM204, HPD, HOOK2, MIEF2, BPIFB4, TIGD6, DGCR6, POLR3K, TNNI3K,
C2CD4D, INPP4B, RPS24, SNX31, GABRR1, HSD17B1, PEBP4, SSR4, QDPR, KIF9, PKD2, ALPK1, FNDC1, CCDC158, NPPA, TFAP2E, RPA4, DPEP3, SLA2, RFX8, CXCR4, PIH1D2, KLHL6, SYNM, NLRC3,
TUBA8, TTLL11, RNF112, FCHO2, SHISA4, SPATA45, SP140L, NAT2, ADAP2, AZIN1, MYLK2, MYH7B, BLOC1S6, DND1, ADAM12, ZBTB7B, ITGAL, CFD, MZB1, DLEC1, GOLGA8N, SLC17A7, SMPD3, MAGEH1, DAW1,
CTSS, NTF4, SFRP5, RNF126, PDZRN4, CDK20, TEX19, ZNF141, KCNN3, MDGA1, MUC4, PRUNE2, TPPP3, ARL9, CRYBA4, EXT2, MAOB, EPHA10, FSHR, CHST1, CHP2, TPH1, NOXRED1, CEP44, EYA4,
GALP, DEF6, EPSTI1, NLRP5, KIF19, ZNF397, GPR171, KCNK10, TAS2R46, CBR3, ACADL, TTC36, TTC31, FAM81B, FLT4, CCDC87, CRYGN, MMP26, KLHDC8B, PRDM11, PRDM13, VCX, ATG4A, SPHK1, ATP1A1,
C2orf78, CHRNB2, MYL3, ZNF804B, SLC10A3, STAP1, CLCF1, RAMP1, GRWD1, LRRC39, AOC3, AZIN2, ANKRD33, EXOSC5, SKP1, IFI16, LIMS2, PRRX2, SP100, NTSR1, TMEM187, TMEM181, CLEC7A, GBA3, CPM,
KRT17, KRT10, TMEM259, PLA2G4B, MTO1, SLC7A5, SLITRK3, DGAT2, CACNA2D4, LCP2, APOL6, IGHMBP2, GRAPL, MT1X, MT1F, CERCAM, HHIPL1, TJP2, TAFA4, PCYOX1, APRT, RNF2, FBXO25, TMEM258, STAG1,
SSR2, NEK2, TUBB3, GABRA5, POLR3G, ATP6V0B

Decreased expression (197):
ITGA1 PARS2 PPIL6 RHBDF2 SCN11A TRPC5 SOCS3 ZNF805 SFR1 PECR NYNRIN FAIM MNMIP1 UHRF2 MYBBP1A PAN2 RAD51C TOM1 PPP1R17 SEC13 MICB CPSF7 EARS2 CNFN TTC19
ALKAL2 ZNF581 DLC1 FAT1 SORBS2 GPM6A USP7 SHOC1 EXOC7 FERRY3 HERPUD2 ECSCR LNX1 HAVCR2 ZFYVE1 LRRC8B HABP4 CFAP91 ZNF587 KLHL32 PHETA2 ZCWPW1 RBBP4 SAXO1 WSCD2
RAB19 PKD1L3 ODAD3 TMEM106A RGL1 F8A1 H3C10 RALGAPA2 CMBL MED11 ZNF44 TCL1B RAP2C NPIPB2 SPC25 P4HA1 EHBP1 PTPRS WDR31 TFPT SRPX MGLL AK7 NPIPB4 PTGR3
PMP22 BMPR2 HSH2D MYB COL24A1 RIPPLY3 TMEM126B SERAC1 TMEM265 TPRA1 SAPCD2 RECQL5 TEKTIP1 MFSD2B TVP23A ACP5 TEK DEPDC7 GARIN5A STUM DMXL1 LRATD2 ADA2 CCDC120 PDE4C
EFNB1 NEURL4 TMCC2 CNTLN LOC728743 C19orf44 MAPK1 ABHD12B PCDH15 PCDH17 CCDC106 CDH11 DCAF6 TIGD2 DACT2 GAL3ST4 PCYT2 NUP98 GPR19 GRB10 NUTM1 AUTS2 SERPINI2 ARHGEF37 RNASEH2A
TRIM8 NOTCH4 RBPJL ADGRL3 ARHGAP44 CCDC71 TTC23 FHOD3 FMR1 CHIC1 ZNF497 COL9A1 LSMEM2 AMH YWHAG RHBDD1 CRKL AMMECR1 MTX2 CAMKK1 GLB1 VPS26B OSBPL11 PRPF19 APCDD1
CTDSP2 SPIN4 WNT5A PPP6R3 FANCD2OS NUMA1 OSMR SLC3A1 C14orf39 ATP6V1C2 KIF22 DRG1 GNAZ WIZ CHRNB1 GJB7 GNB1 RIOK3 NATD1 MRFAP1L1 ETS2 MTHFSD ZNF214 PEAK1 ZNF473
ONECUT1 NUFIP1 ITPKB PADI2 GALNT13 LRRC34 FOXO4 METTL24 PAK5 HSDL1 DPYS BOP1 ADNP MCTP2 RFX3 GCLC RAD54B OPN3 COQ8B SLC43A3 ZNF350 CDC14B
